Organism: Homo sapiens
Source: KEA3, kinase perturbations GEO library
Content: genes that change after a single kinase is perturbed (GEO study)

Genes (207):
AASDH, ABCB1, ADAM15, ADIPOR1, AFF4, AGL, ALDOC, AMPD3, ANKRD13A, ANKRD22, ANKRD29, APBB2, ARAF, ARHGAP11A, ARHGAP19, ATG12, ATP11B, BEND6, BNIP3, BTN3A2, BTN3A3, CA11, CARNMT1, CAV1, CAV2,
CCAR2, CCDC50, CCL4, CCT4, CDC20, CDC23, CDC25C, CDK1, CDK8, CENPE, CENPH, CEP135, CEP152, CFL2, CLU, CRABP2, CST6, CTNNAL1, CYP4F11, DDIT3, DDX60L, DEPDC1, DHRS2, DLEU2, DNAJC2,
DPP4, DUSP2, E2F8, EFR3A, EGR1, EGR2, EIF5A2, ESPL1, ETV1, FABP5P3, FER1L4, FOS, FOSB, FRRS1, G2E3, GAS2L3, GAS6, GCNT3, GEM, GGH, GK, GOT1, GRK2, H2AC13, H2BC14,
HFE, HIBADH, HIPK3, HK2, HLA-DRA, HMGB2, HMMR, IFITM1, JMJD1C, JUNB, KDSR, KIF11, KIF14, KIF20B, KRT23, LIFR, LIMA1, LOC389834, MAGI1, MAOB, MAP3K20, MBOAT1, MEF2C, MKI67, MKX,
MNS1, MPP7, MT2A, MTHFD1, MYH15, MYO9A, NAB2, NCAPD2, NDE1, NDUFC2, NDUFS1, NEIL3, NEK1, NFIA, NFIB, NMU, NOL9, NOLC1, NQO1, NR2F2, NR3C1, NR5A2, NUF2, NUP62CL, NUSAP1,
ODAD2, OR51B2, ORC2, P4HA1, PABIR2, PALLD, PAM, PBX1, PCNX1, PDGFC, PDK1, PERP, PON3, PPP6R3, PRAF2, PRC1, PRR11, PTPN13, PWP1, PXK, RADX, RFC5, RGS2, RHOBTB3, RIBC2,
RNF128, RNF141, RPS6KA1, RPS6KA5, RUMY1, RUMY4, RUNDC3B, S100A14, SCG2, SEC31A, SELENOP, SERPING1, SESN3, SGK3, SKA2, SLC2A3, SLC38A5, SLC4A7, SMIM14, SNORD51, SNRNP48, SPTSSB, STAMBPL1, STOM, STRN3,
SWAP70, SYBU, TACSTD2, TAF1B, TAF5, TANK, TBC1D19, TCEA3, TFAM, TFRC, TGFB1, TGFBR3, TK1, TLR6, TMEM192, TMT1A, TRIM38, TTK, USP28, USP53, UTP4, UXS1, WASHC3, ZCCHC8, ZFP36,
ZNF234, ZNF350, ZNF502, ZNF566, ZNF614, ZNF701, ZNF780B

Set: CDK8 KNOCKDOWN HUMAN GSE19199 SAMPLE 1896
